Organism: Homo sapiens
Source: CM4AI KOLF21J CRISPRi Gene Perturbation Atlas, Harmonizome

Up-regulated genes (194):
AADACL3, ACP7, AGA, ALLC, ANKRD30A, AREG, ARHGAP15, ASB9, ATOH8, ATP8B2, B3GAT2, B3GNT3, B3GNT7, BCAS3, BMP3, C17orf107, C1orf162, C1QL4, C1QTNF9, C2CD4A, C5orf24, C7orf78, CACNA2D2, CADM4, CAMKK1,
CARNS1, CBY2, CCDC177, CDH10, CDS2, CELF3, CENPW, CEP295NL, CHRDL2, CHRNA10, CLDN16, CLEC18A, COX4I2, CWF19L1, CWH43, CXCL3, DAPL1, DARS1, DES, DLGAP5, DOK2, DOK5, FAM90A1, FAM90A12, FCER2,
FGF10, FGF7, FNDC1, FOLR1, FREM2, FRMD7, FXYD2, GATA3, GDF9, GFI1, GJD2, GNG5B, GON7, GPATCH2L, GPR12, GPR151, GPR22, GPR75, GRAMD2B, HAPLN3, HBG2, HHATL, HLX, HP, HS3ST6,
HSPB9, ILK, ISL2, ISLR2, ITGBL1, JAML, JMJD6, KCNE4, KCNJ1, KIAA1210, KLK6, LCT, LPO, LRRC46, LUZP4, MAB21L1, MAGEA12, MAOB, MAS1, MFAP5, MLX, MMP20, MOGAT3, MPP2, MRPL35,
MUC1, MYH1, MYH4, MYLK2, MYO1G, NAGPA, NAT16, NEUROD1, NFAM1, NGDN, NLGN3, NLRP10, NPY2R, NSMCE3, NT5DC4, NUTM2F, OCSTAMP, OR1A1, OR4D9, OR51L1, OR52E5, OSR1, OSR2, OSTN, P2RX6,
PCDHB6, PDE6A, PGAM4, PGR, PIGZ, PITPNM3, PLVAP, POLR1B, POU4F1, PPBP, PPP5C, PRSS33, PSMA8, PTPRF, PTPRQ, PTTG2, RAX, RBM39, RDH12, RDH13, RNASE11, ROPN1B, RPL7L1, RPS21, S100B,
SAG, SERPINA11, SERPINE1, SFXN3, SH2D2A, SHISA8, SIGLEC7, SIM1, SIRPD, SIX6, SKA2, SLAIN1, SLC22A13, SLC26A9, SLC75A1, SMG1, SOFU1, SPACA3, SPAG6, SPATA31A1, SPATS2L, SPRED2, SPRYD3, SQOR, SRARP,
STARD7, TAGAP, TGM3, TM4SF1, TMEM31, TMEM81, TOMM34, TRAPPC9, TSPAN1, TTC17, TTI1, VCX3B, WFDC1, WFDC11, WNT8B, XCL1, ZNF281, ZNF467, ZNF726

Silenced gene: GBGT1
